Organism: Homo sapiens
Source: Enrichr library LINCS L1000 Chem Pert
Set type: genes differentially expressed after treatment with a drug or compound
Resource: https://clue.io/

Up-regulated or higher (90):
IGHMBP2, GPR137, SPICE1, PRX, ETS1, HUNK, LAMC3, PATJ, TAF4, WWC2, WASHC3, ARHGEF12, NSUN6, NRIP3, RREB1, TXNRD1, CEP76, SNX11, TGM2, CCND2, RPAIN, YIPF1, NFKBIB, PGAM1, OR10J1,
TAPBPL, IL16, NPEPL1, IREB2, KAT8, PCLAF, DBI, CTNNAL1, PHKA1, PRPF4, KDM4A, PSORS1C2, ITGB1BP1, PTMA, CCL17, RPA1, BRD3OS, ADCY9, PPP3R1, PLEKHH3, MPZL1, CPD, LMX1B, NPRL3, ZNF10,
FAM182B, ST8SIA2, VEGFA, PLCE1, TBC1D1, ADRA1A, PRAF2, UGDH, GATA1, TJAP1, TNFRSF9, PAH, PPIC, NRXN2, SNAP25, PCNA, PCSK2, FOXM1, SIGLEC8, KAZN, GMNN, RBKS, YME1L1, HUS1, GRWD1,
SMC3, ELOVL6, KCNJ5, DYNC1LI2, REEP4, USP15, INPP5B, MLEC, PRKX, CYP2E1, WSB1, IRF1, NR4A2, HSPG2, NPTN

Down-regulated or lower (47):
ABCA5 ABCA6 ADCY2 ADM AGAP2 AKR1C1 ALDH18A1 AP1M2 AP1S2 APC2 ARHGAP25 ARMC9 ARTN ASAP3 ATXN7L1 BABAM2 C6orf62 CACNB1 CCDC33 CCL5 CCNF CPS1 CPS1-IT1 CSH1 DEPDC1
DEPDC5 DHRS2 DNAJB5 EHD1 EHMT1 EPB41L1 ERG H3C11 HCG4 HEBP1 HEBP2 HLF HLTF IDH2 ILK MAST2 MVB12B NEDD4L NXT1 OGFRL1 PPP1R17 ZNF287

Gene set: CPC002 HA1E 24H-ag 825-10.0
